Gene set: BRD-K08417745_SID 26681509_A375_24.0_h_88.8_um
Species: Homo sapiens
Database: Harmonizome dataset LINCS L1000 CMAP Signatures of Differentially Expressed Genes for Small Molecules
Set type: small molecule perturbation
Association: gene-small molecule associations by differential expression of gene following small molecule perturbation
Measurement: gene expression by L1000 assay

Increased expression (72):
- 1060P11.3
- AMIGO2 (adhesion molecule with Ig like domain 2)
- ARHGEF2 (Rho/Rac guanine nucleotide exchange factor 2)
- ASNS (asparagine synthetase (glutamine-hydrolyzing))
- ATF6 (activating transcription factor 6)
- CA12 (carbonic anhydrase 12)
- CARS1 (cysteinyl-tRNA synthetase 1)
- CD55 (CD55 molecule (Cromer blood group))
- CEBPG (CCAAT enhancer binding protein gamma)
- CKAP4 (cytoskeleton associated protein 4)
- CRABP2 (cellular retinoic acid binding protein 2)
- CREB3L2 (cAMP responsive element binding protein 3 like 2)
- CRELD2 (CRELD disulfide isomerase 2)
- DDIT3 (DNA damage inducible transcript 3)
- DDX3Y (DEAD-box helicase 3 Y-linked)
- DNAJB9 (DnaJ heat shock protein family (Hsp40) member B9)
- DUSP1 (dual specificity phosphatase 1)
- EDEM1 (ER degradation enhancing alpha-mannosidase like protein 1)
- EIF2AK3 (eukaryotic translation initiation factor 2 alpha kinase 3)
- EPAS1 (endothelial PAS domain protein 1)
- FBN2 (fibrillin 2)
- FCGBP (Fc gamma binding protein)
- FKBP11 (FKBP prolyl isomerase 11)
- GADD45A (growth arrest and DNA damage inducible alpha)
- GFPT1 (glutamine--fructose-6-phosphate transaminase 1)
- GLRX (glutaredoxin)
- GOLGA4 (golgin A4)
- GSDMB (gasdermin B)
- H2BC12 (H2B clustered histone 12)
- HES1 (hes family bHLH transcription factor 1)
- HMOX1 (heme oxygenase 1)
- HSPA13 (heat shock protein family A (Hsp70) member 13)
- HYOU1 (hypoxia up-regulated 1)
- KRT81 (keratin 81)
- LTBP1 (latent transforming growth factor beta binding protein 1)
- MANF (mesencephalic astrocyte derived neurotrophic factor)
- ME1 (malic enzyme 1)
- MICAL2 (microtubule associated monooxygenase, calponin and LIM domain containing 2)
- MMP1 (matrix metallopeptidase 1)
- MUC4 (mucin 4, cell surface associated)
- MYC (MYC proto-oncogene, bHLH transcription factor)
- NAMPT (nicotinamide phosphoribosyltransferase)
- NFKBIA (NFKB inhibitor alpha)
- NUCB2 (nucleobindin 2)
- NUPR1 (nuclear protein 1, transcriptional regulator)
- P2RX4 (purinergic receptor P2X 4)
- PAPSS2 (3'-phosphoadenosine 5'-phosphosulfate synthase 2)
- PCK2 (phosphoenolpyruvate carboxykinase 2, mitochondrial)
- PDE4B (phosphodiesterase 4B)
- PDIA6 (protein disulfide isomerase family A member 6)
- PPIB (peptidylprolyl isomerase B)
- PYCR1 (pyrroline-5-carboxylate reductase 1)
- S100A8 (S100 calcium binding protein A8)
- SDF2L1 (stromal cell derived factor 2 like 1)
- SEC63 (SEC63 protein translocation regulator)
- SLC2A3 (solute carrier family 2 member 3)
- SLC35B1 (solute carrier family 35 member B1)
- SLC38A1 (solute carrier family 38 member 1)
- SLC7A11 (solute carrier family 7 member 11)
- SRGN (serglycin)
- STC2 (stanniocalcin 2)
- STK26 (serine/threonine kinase 26)
- TFAP2A (transcription factor AP-2 alpha)
- TMEM45A (transmembrane protein 45A)
- TPBG (trophoblast glycoprotein)
- TRAM1 (translocation associated membrane protein 1)
- TXNRD1 (thioredoxin reductase 1)
- UGDH (UDP-glucose 6-dehydrogenase)
- USP3 (ubiquitin specific peptidase 3)
- VEGFA (vascular endothelial growth factor A)
- WARS1 (tryptophanyl-tRNA synthetase 1)
- XBP1 (X-box binding protein 1)

Decreased expression (77):
- BAMBI (BMP and activin membrane bound inhibitor)
- SPC25 (SPC25 component of NDC80 kinetochore complex)
- LGALS3BP (galectin 3 binding protein)
- HNMT (histamine N-methyltransferase)
- ALCAM (activated leukocyte cell adhesion molecule)
- NAT1 (N-acetyltransferase 1)
- CALCA (calcitonin related polypeptide alpha)
- NPY (neuropeptide Y)
- LAMB1 (laminin subunit beta 1)
- SORD (sorbitol dehydrogenase)
- EDNRB (endothelin receptor type B)
- CDH11 (cadherin 11)
- CYBA (cytochrome b-245 alpha chain)
- RAMP1 (receptor activity modifying protein 1)
- SOX2 (SRY-box transcription factor 2)
- ERBB3 (erb-b2 receptor tyrosine kinase 3)
- NPC2 (NPC intracellular cholesterol transporter 2)
- CTNNAL1 (catenin alpha like 1)
- CTSC (cathepsin C)
- GSTP1 (glutathione S-transferase pi 1)
- NFIB (nuclear factor I B)
- TXNDC9 (thioredoxin domain containing 9)
- GTF2H5 (general transcription factor IIH subunit 5)
- CEMIP2 (cell migration inducing hyaluronidase 2)
- ENPP2 (ectonucleotide pyrophosphatase/phosphodiesterase 2)
- PBK (PDZ binding kinase)
- FAM162A (family with sequence similarity 162 member A)
- HOXC6 (homeobox C6)
- S100A4 (S100 calcium binding protein A4)
- CALD1 (caldesmon 1)
- HADH (hydroxyacyl-CoA dehydrogenase)
- ST3GAL5 (ST3 beta-galactoside alpha-2,3-sialyltransferase 5)
- ACAT2 (acetyl-CoA acetyltransferase 2)
- TFAP2B (transcription factor AP-2 beta)
- AURKA (aurora kinase A)
- SELENOP (selenoprotein P)
- ADH5 (alcohol dehydrogenase 5 (class III), chi polypeptide)
- CCNF (cyclin F)
- RGS2 (regulator of G protein signaling 2)
- CCNA2 (cyclin A2)
- DLGAP5 (DLG associated protein 5)
- MYBL2 (MYB proto-oncogene like 2)
- UCP2 (uncoupling protein 2)
- HLA-DRA (major histocompatibility complex, class II, DR alpha)
- LSM5 (LSM5 homolog, U6 small nuclear RNA and mRNA degradation associated)
- GATM (glycine amidinotransferase)
- RPA3 (replication protein A3)
- STMN1 (stathmin 1)
- HMGN3 (high mobility group nucleosomal binding domain 3)
- SNRNP25 (small nuclear ribonucleoprotein U11/U12 subunit 25)
- CRISPLD2 (cysteine rich secretory protein LCCL domain containing 2)
- OIP5 (Opa interacting protein 5)
- MARCKSL1 (MARCKS like 1)
- CDK1 (cyclin dependent kinase 1)
- AHCY (adenosylhomocysteinase)
- ADD3 (adducin 3)
- KIF20A (kinesin family member 20A)
- SPARC (secreted protein acidic and cysteine rich)
- WWTR1 (WW domain containing transcription regulator 1)
- CXCL14 (C-X-C motif chemokine ligand 14)
- DPYSL2 (dihydropyrimidinase like 2)
- IGFBP5 (insulin like growth factor binding protein 5)
- NR2F2 (nuclear receptor subfamily 2 group F member 2)
- TPM1 (tropomyosin 1)
- CCNG1 (cyclin G1)
- LUM (lumican)
- DUT (deoxyuridine triphosphatase)
- RBPMS (RNA binding protein, mRNA processing factor)
- CNP (2',3'-cyclic nucleotide 3' phosphodiesterase)
- LYZ (lysozyme)
- FLRT3 (fibronectin leucine rich transmembrane protein 3)
- DKK1 (dickkopf Wnt signaling pathway inhibitor 1)
- NLGN4X (neuroligin 4 X-linked)
- PTPRZ1 (protein tyrosine phosphatase receptor type Z1)
- QDPR (quinoid dihydropteridine reductase)
- BIRC5 (baculoviral IAP repeat containing 5)
- TSPAN8 (tetraspanin 8)
